# EBF1 OE MOUSE GSE2192 CREEDSID GENE 858

Organism: Mus musculus
Source: Enrichr library TF Perturbations Followed by Expression
Set type: genes differentially expressed after knockdown, knockout, mutation or overexpression of the named gene
Resource: http://www.ncbi.nlm.nih.gov/geo/

Up-regulated or higher (259):
Hspa5, Junb, H19, Arhgdia, Agpat5, Tuba1c, Srrt, Pgk1, Postn, Cog6, Fam98a, Ifi211, Pfdn6, Pgm2, Rpl36a, Ccn5, Eif5, Ctps1, Eif4a1, Zfp36l1, Cdo1, Abhd5, Adipor2, Ank3, Oxct1,
Rps26, Gapdh, Fstl1, Npc2, Trim28, Gys1, Ak2, Rbfox2, Myc, Copb2, Rbm17, Col5a2, Arf1, Pdha1, Cav1, Anxa8, Ptpn1, Cfl1, Cox6a1, Rpl13a, Atp1a1, Gas6, Ddx3x, Sypl1, Hprt1,
Nop58, Hmgn1, Slc1a5, Nnmt, Lama4, Carm1, Ybx3, Il6st, Ewsr1, GGTA1P, Tra2b, Atg12, Asns, Gng5, Gsr, Slc25a17, Cul3, MT2A, Psma3, Hnrnpd, Pkm, Rpl23a, Cxcl12, Dffa, Rev3l,
Fth1, Hnrnpa2b1, Serpinh1, Cask, S100a11, Rpl39l, Usp25, Dlk1, Mat2a, Srsf2, Arfgap2, Eef1a1, Hdlbp, Cox7a2, Osmr, Hsp90b1, Nucleolin, Wdr77, Slc2a1, Nutf2, Bpnt2, Col3a1, Wfdc12, Ptbp3, Ltbp4,
Fbl, Impdh2, Npepps, Mapk6, Ldha, Col6a3, Dcn, Hspa8, Actg1, Stip1, Cdc42, Tspan4, Morf4l2, Igf2, Pnrc1, Acly, Wdr74, P4ha2, Aldoa, Timp1, Pigq, Has2, Zfr2, Hif1a, Wdr1,
Pim3, Hdgf, Snrpa, Acbd6, Lrrc59, Ranbp1, Idh2, Pcna, Tmed2, Ndrg1, Atp5f1a, Fkbp1a, Gas5, Pfkl, Cd164, Hnrnpm, Ddx39b, Cd63, Tcf19, Rpl28, Rpl21, Eid1, Hsp90aa1, Ptges3, Ndufb5,
Col6a2, Rasa3, Rnf19b, Pdk1, Bcl7c, Tnfrsf1a, Uck2, Stim1, Snrpg, Pros1, Phlda1, Med27, Ptx3, Cand1, Atg4b, Ugcg, Pten, Slc35e4, Nop56, Lum, U2af2, Xbp1, Id3, Slirp, Eif4a2,
Chtf8, Pcdha11, Eif3c, Rcl1, Npm1, Nek6, Socs3, Rps28, Bzw1, Col6a1, Phb2, Bzw2, Scarb1, SAA3P, Pabpc1, Eif1, Cycs, Egln1, Ywhag, Hsph1, P4ha1, Pabpc4, Arl1, Aco2, Rpl41,
Bsg, Rpl37, Pgam1, Nek7, Pcbp2, Psat1, Crtap, Rbm3, Sqle, Lamp2, Pcbp1, Fmr1, Fabp5, Hspd1, Zfand5, Nap1l1, Ybx1, Tcta, Il1r1, P2rx7, Sf3a2, Hibadh, Fam162a, Plpp3, Rhob,
Lamb1, Pmp22, Rrbp1, Ube2s, Acsl1, Hspe1, Ap1ar, Ap3s1, Fryl, Polr2k, Ghr, Ran, Ddx21, Slc44a1, Rps27a, Atf4, Tmem45a, Anp32b, Vars1, Hspa9, Cct7, Hp, Fbln2, Cct8, App,
Msn, Sec31a, Tpi1, Ddx51, Xdh, Nhp2, Ruvbl2, Il13ra1, Ppp1r14b

Down-regulated or lower (286):
Acaa2, Actb, Adarb1, Agt, Agtr2, Ahcyl1, Akr1a1, Anapc16, Angptl2, Angptl4, Ank1, Anxa1, Anxa2, Anxa5, Aoc3, Aox1, Arf5, Arhgef25, Arl2bp, Arl6ip5, Arpc1b, Arpc3, Atox1, Atp5f1e, Atp5po,
Atp6v0c, Atp6v0d1, Atp6v0e, Atp6v1e1, Atp6v1g1, Atraid, B2m, Bdnf, Bgn, Brk1, Bud31, C3, C4a, Capn1, Cast, Cbx6, Ccnd3, Cd24a, Cd34, Cd81, Cdk2ap2, Cebpd, Chd4, Cited2, Cltc,
Col1a1, Col1a2, Col4a1, Col4a2, Cox7a2l, Cpe, Cpt1a, Cript, Cryz, Csrp2, Cst3, Cstb, Scp2, Ctdsp2, Ctnnb1, Ctsd, Cyba, Ddit4, Degs1, Dnajb4, Dnm1, Dstn, Dusp1, Dync1h1, Ebp, Ech1,
Egln2, Elob, Emp1, Ephx2, Errfi1, Esd, Etfb, Ets2, Etv4, Fgfr2, Fhdc1, Fkbp1b, Fkbp5, Fn1, Foxf2, Foxo3, Gaa, Gabarapl1, Gas1, Glmp, Glrx3, Gpc1, Gpr137b, Gps1, Grina,
Gsn, Gstm1, Gstm3, Gstp1, H1f0, H2ac6, H2af-ps2, H3c11, H6pd, Hacd3, Hadh, Hcfc1r1, Hk1, Hpcal1, Hsbp1, Hsd11b1, Hsd17b11, Hspa1b, Dap, Id1, Idh1, Ier2, Igfbp4, Igfbp6, Itch,
Itm2b, Bri3, Itpk1, Jund, Klf5, Laptm4a, Lcn2, Lgals1, Lmo4, Lpar1, Lpin1, Lrp1, Lrrc8c, Ltbr, Man2a1, Map1lc3b, Mcfd2, Mcl1, Mcrip1, Mfge8, Mknk2, Mrpl16, Mrpl27, Psap, Mtch1, Myh9,
Myl12a, Myl12b, Naxe, Ndfip1, Nfix, Nfkbia, Nisch, Nr2f6, Nsa2, Nudt9, Osbpl5, Pcdhga10, Pcolce, Pdcd4, Pde6d, Pdgfra, Pdk4, Pex11a, Pgls, Plin2, Pnp, Pnpla2, Pnrc2, Polr2f, Polr2g,
Ppp2r1a, Ppp2r1b, Prdx1, Prdx4, Prdx5, Prnp, Prpf6, Prrx2, Ptgr1, Ptma, Ptprn, Pttg1ip, Rab9, Rabac1, Rac1, Ramp2, Rasl11b, Rassf2, Rbp1, Retn, Rexo2, Rgs2, Rhod, Rhou, Rin2,
Rnase4, Rnf141, Rnh1, Rogdi, Rpl10, Rpl13, Rpl18, Rpl19, Rpl3, Rpl34, Rpl37a, Rpl6, Rpl7a, Rpl8, Rplp0, Rplp1, Rps11, Rps19, Rps2, Rps23, Rps3, Rps6, Rps7, Rras, S100a10,
S100a4, S100a6, Sat1, Sbds, Sdc4, Sec61b, Serpinf1, Sesn1, Sh3d19, Shc1, Six1, Skp1, Smim14, Smpd2, Sms, Acat2, Sox4, Sparcl1, Srp14, Stom, Stx5a, Svil, Tbc1d1, Tbc1d20, Tbrg1,
Tcf7l1, Thbs2, Thy1, Timp3, Tmed9, Tmem167, Tmsb10, Tmsb4x, Tnip1, Tomm34, Top1, Tpm1, Tpp1, Tpt1, Trappc3, Tsc22d1, Tspan31, Tspan9, Tspo, Tuba1a, Twist2, Txnip, Ubb, Ubc, Ugt1a10,
Uqcc2, Utf1, Vcan, Wbp1, Wls, Ypel3, Ywhab, Znrd2, Zwint

Study: GSE2192
